Mrtf Activates Tead-Yap Target GSE89182 4
Homo sapiens, Enrichr library RNAseq Automatic GEO Signatures Human

Study: GSE89182
Set type: genes differentially expressed between conditions of a GEO RNA-seq study

Up-regulated or higher (250):
ABCA12 ABCA8 ABCG2 AC004231.7 AC005336.4 AC243587.1 ADAMTS12 ADAMTSL4 ADISSP AFAP1L2 AL589743.1 ALCAM ALPP AMOT ANKFN1 ANKRD2 ANXA8 ANXA8L1 AOX1 ARK2C ARL4C ARPIN ASAP2 ASAP3 ASPM
BRCA1 BRCA2 BTG2 CAMK2N1 CASP4 CCDC150 CCDC18 CCL20 CCND1 CD82 CDC42EP2 CDCA7 CDR2L CENPF CEP152 CLIC3 CLMN COBLL1 COL4A3 CPA4 CPNE7 CRACDL CROT CSGALNACT1 CYP26B1
CYP4B1 CYRIA DAPK1 DAW1 DKK1 DLK2 DOCK5 DPYSL2 DTX4 DUSP4 DUT DYNC2H1 EFNB1 EHF ELOVL6 EMP1 EMP2 EPGN EXPH5 FAM167A FAP FGD3 FGF2 FLRT2 GABRE
GEN1 GJA5 GLDC GLUD1 GPR87 GRAMD2A GRAMD2B HES2 HMGB2 HMGN2P5 HMMR HOXC6 HRK HSD3B1 IGFL1P1 IGFL3 IGHV3-74 IKZF2 IL18 IL1RN IL20RB INPP5D ISCA1P1 ITGB2 ITGBL1
IVNS1ABP KCNN4 KCNQ3 KCTD4 KIF18B KIF20B KLHL29 KRT34 KRT4 L1CAM LBHD1 LMO7 LRRC1 LTBP2 LY6G6C MAOA MARCHF4 MCM8 MEGF6 MFAP5 MGST1 MMP28 MROH6 MSLNL MT1E
MT2A MYC MYPN NALCN NBPF15 NBPF8 NECTIN4 NFYB NID2 NKTR NMU NNMT NPIPA5 NPIPB3 NSG1 OLR1 OSBP2 PABPC1L PCMTD2 PFN1P2 PHACTR3 PHLDB2 PIF1 PLCD3 PLEKHA1
PLEKHA6 PNPLA3 POLQ PRPS1 PRR15 PRR9 PSD3 PSG3 PSG4 PSG5 PSG7 RAB27B RAP1GAP2 RAPGEF3 RAPH1 RARRES1 RBP5 RGCC RHEBP2 RIMKLB RP1-172H20.4 RP11-1415C14.3 RP11-201K10.3 RP11-219A15.1 RP11-417L14.1
RP11-438J1.1 RP11-474D14.2 RP11-48O20.5 RP11-545J16.1 RP11-577H5.5 RUMY1 RUMY3 S100A14 S100A2 SAA1 SAA2 SBSN SCEL SDK1 SERPINB13 SERPINB7 SH2D4A SH2D5 SH3TC1 SH3TC2 SLC16A12 SLC16A14 SLC16A5 SLC1A3 SLC25A37
SLC39A10 SLC5A3 SLC6A11 SLIT2 SMIM3 SORBS2 SRGAP3 STAG3L5P STEAP4 STXBP6 SUSD2 SVEP1 SYBU SYT16 SYTL4 TFCP2L1 TGFBR2 TGM2 TM4SF20 TMPRSS2 TMT1A TNK2 TRERF1 TRIM22 TRIML2
TTF2 UBE2C UHRF1 UPK2 VAV3 VDR VGLL1 VSIG10 VSTM2L VWA5A WDR27 WNT5A XG YAP1 ZBED2 ZBTB16 ZDHHC8BP ZFP36L1 ZNF300 ZNF37BP ZNF431 ZNF488 ZNF704 ZNF714 ZWINT

Down-regulated or lower (250):
AC000078.5, ACOX3, ACTA1, ACTA2, ACTBP6, ACTC1, ACTG2, ACVR1, ADAM19, ADAMTS1, ADD2, ADGRG1, AKR1C3, AL513122.2, ALDOB, ALPK2, AMPH, ANKRD1, ANKRD34B, ANTXR2, AOC3, AP000304.12, AQP3, ASB2, ATXN1,
BMP2, C11orf98P1, CA9, CALB2, CALD1, CAPN13, CCDC190, CCN2, CCN3, CEP164P1, CHI3L1, CHRM3, CHRNB1, CHSY3, CLSTN2, CLU, COL15A1, COL8A1, CREB5, CSN1S1, CSPG4, CSRP1, CXCL11, CYFIP2, DENND2B,
DIPK1C, DISC1, DIXDC1, DNAH12, DUSP5, DYSF, ECM2, EDN1, EEF1GP5, EFNB2, EGF, ELOVL2, ENO2, EPHX1, F13A1, FAM124A, FAM13C, FAM47E-STBD1, FAXDC2, FBLIM1, FERMT2, FGF1, FHL1, FHOD3, FILIP1L,
FRG2B, FRMD7, FST, FZD5, GALNT10, GALNT18, GARIN1B, GATM, GBE1, GBP1, GBP2, GCNT4, GIPC3, GKN2, GLIPR1, GLYATL1, GLYATL1P1, GMNC, GNAO1, GPC3, GPR183, GPRC6A, GRIP2, GSN, HACD1,
HAS3, HBEGF, HEPH, HLA-A, HLA-B, HMCN1, HRCT1, HSD17B6, HSPA2, HSPB1, IDH2, IER3, IFFO2, IFI27, IFI6, IFITM1, IGF1, IGFBP5, IGSF21, IL13RA1, IL18RAP, IL31RA, ILK, IMPDH1P10, INMT,
INSL4, INTS9, ISG15, ITGA1, ITGA5, ITGB3, JAG1, KCNMB1, KLHL30, KRT25, KRT6B, KRT80, LARGE1, LCP1, LMOD1, LRRC49, LRRC8A, LTBP1, LYLDT1, MAB21L4, MAGI1, MAT1A, MATN3, MCAM, MEGF11,
MGAM, MRTFB, MSRB1, MSRB3, MYL7, MYL9, MYLK, MYO1A, NCKAP1L, NEXN, NLRC5, NOTCH3, NPPB, NR2F2, NREP, NRP1, OACYLP, OLAH, OR52K3P, PAG1, PALLD, PALM2AKAP2, PALMD, PBXIP1, PCDHA12,
PCSK5, PCSK7, PDCD1LG2, PDE1B, PDGFB, PDK4, PDLIM7, PFKFB3, PID1, PLEKHO1, PLN, PLPP4, PLXNA4, POPDC1, PPFIA4, PPP1R3B, PRSS23, PRUNE2, PTGER4, PTGS1, PTPN5, PTPRN, RAB9B, RIGI, RP11-336N8.4,
RP11-766F14.2, RP11-7F17.1, RP13-128O4.3, RPE65, RTL3, RTN2, RUNDC1, SDC2, SELPLG, SEMA5A, SH3BGRL2, SH3D19, SH3KBP1, SH3RF2, SLC1A4, SLC2A9, SLC6A2, SLC6A6, SORBS1, SOX9, SPHK1, SPOCD1, SPOP, SRGN, ST3GAL1,
ST6GALNAC3, SYNPO2, TAGLN, TBX22, TGFB2, TLL1, TLR2, TLR4, TMCC2, TMEM106A, TMEM45A, TMOD1, TNC, TNMD, TPM1, TPM2, TRIM45, TSKU, TSPAN8, TTC29, ULBP2, VIL1, VIM, VTCN1, ZNF385A
